NR1I3 KO MOUSE GSE40120 CREEDSID GENE 3055 UP
Mus musculus (genes given as human orthologs), ChEA3 benchmark signatures

Content: genes that go up after a single transcription factor is knocked out, knocked down or overexpressed (GEO study)

Genes (247):
CYP17A1, SULT1A1, GDPD3, SLC25A22, CEBPD, TENT5C, EFHD2, MST1, SWAP70, TARS1, MVD, CCNF, DNAJC3, SCARB1, SLC37A4, ROPN1L, CXCL1, IL1R1, HNF4A, RETREG1, IDI1, DNAJB11, JUNB, GOT1, TSC22D3,
PIM3, EIF2B4, TSPAN4, ANG, ST3GAL5, ADAT2, MARCO, CCN2, RAB30, ACTG1, IFRD1, FDFT1, GPLD1, RBM3, GNAT1, PER1, EPAS1, ARG1, CDIP1, SEC14L4, FN1, RGS5, HSPB8, AVPR1A, LSS,
ELOVL5, HSD17B10, CYGB, ZFP36, RAB4A, DSTN, RBP1, LDHA, PCDH1, CAP1, LRRC59, CXCL14, POLD2, CRELD2, ACOX1, NNMT, RETSAT, ARHGAP5, CDKN1A, SNX17, ELL, SAA4, RNF149, EGR1, RCL1,
FABP5, PARP16, BNIP3, SMAD6, PLCE1, EXTL1, KDM2B, CCDC25, KLF2, CYB561, HSD17B7, GPR146, ACSS2, SLC41A2, CD207, PAPSS1, HERPUD1, HYAL1, SOCS3, TSTD1, OCEL1, FOXQ1, COX6B2, MID1IP1, MAP7D1,
CEBPB, SQLE, IER2, LRP1, FBXO31, ATF5, GLUD1, HSP90B1, EIF1, ADI1, RGS16, CHKA, RXRA, TAT, CYP51A1, ULK1, NUDT16, RRBP1, GPX3, LBR, DUSP1, SAT1, SDC1, USP2, TOB2,
GDE1, TKFC, SLC39A14, ID1, SLC38A3, MOCS1, ALDH1L1, CIRBP, BHLHE40, SLC25A25, GADD45G, PIK3R1, FASN, MT2A, PPTC7, SLC22A7, SREBF1, SNX10, APCS, SKAP2, LITAF, ASL, LNX1, HGFAC, PTTG1,
CUX2, PRODH, MT1A, SLC45A3, ITIH3, PRXL2B, DDIT4, NRBP2, LRG1, SERPINE1, FOXA3, TACC2, RPAP3, WHR1, GFRA1, CHAC1, PGLYRP2, STEAP4, ITIH2, MANF, LCN2, GRN, ST3GAL4, GCK, SDSL,
HIPK3, LGALSL, NDUFV1, CRYBG1, HS6ST1, EGFR, FGF1, IGFBP1, ECH1, NAMPT, TMEM184C, OAT, MVK, HMGCS1, CDO1, BCKDHB, APOA4, BCL3, TIPARP, ABHD1, HAMP, MTSS1, BTG2, DEDD2, SREBF2,
CYP7B1, ATF7IP, HMGCR, PRTN3, PMVK, FETUB, ABCA1, DHCR7, TNFRSF1A, ASIC5, SCARA5, SNHG5, IGF1, DNAJC12, MAT1A, ATG16L1, SLC20A1, HYI, AACS, NAB2, DMGDH, RNF103, PLIN5, XDH, FKBP5,
IVNS1ABP, TGM1, QPCT, TUBA1C, BHMT, MSMO1, KLF10, GPT2, CLPX, ACAT1, GLUL, ABHD15, WSB1, RUSC2, NSDHL, TTPA, ERRFI1, LPIN1, NFE2, HSPA5, CTSF, LYPLAL1
